Organism: Rattus norvegicus
Source: Enrichr library DrugMatrix
Set type: genes differentially expressed in rat or human cells and tissues after a compound
Resource: https://ntp.niehs.nih.gov/drugmatrix/

Up-regulated or higher (300):
Plpbp, Polr2f, Adprhl1, Ammecr1l, G3bp2, S100a4, Rere, Itpr3, Tyrobp, Stat3, Srsf11, Mlip, Dlat, Klhl7, Bfar, Fam53a, C1qc, Tns1, Cops4, Babam1, Bpnt1, Casq2, Ube2j2, Ywhah, Pmpca,
Micos10, Lsm5, Adamts1, Anxa1, Rbbp7, Baiap2, Glul, Tfam, Sec11a, Snw1, Folh1, Ndufb11, Podxl, Calm2, Pacc1, Bpgm, Pnpla2, Hadhb, Cpeb4, Cebpd, Slc25a4, Pdk4, Gpc1, Snx5, Pacsin2,
Fth1, Esam, Hnrnpm, Ube2b, Acta1, Gask1b, Atosb, Usp14, Dcn, Pfdn1, Sptbn1, Chmp5, Spsb1, Fkbp5, Ankrd13c, Cblb, Sparcl1, Mrfap1, Irf2bpl, Trappc13, Phb2, Rtn1, Timm23, Rps8, Tle5,
Ciapin1, Pdlim1, Oas1k, Tspan3, Sdhd, Npc2, Gpcpd1, Tcp1, Ube2f, Ccng1, Atp5mc2, Acadl, Ldhal1, Ybx3, Arl8b, Col2a1, Pgam1, Rab11a, Itm2c, Cs, Ergic1, Sult1a1, Ifngr1, Dsp, Abra,
Ndel1, Ptcd3, Wbp1l, Snrnp27, Cd63, Tsen34, Npm1, Mgp, Etnk1, Cox15, Ndufa5, Tmem100, Bckdhb, Cltc, Agrn, Pdlim5, Urod, Pgap6, Lypla2, Fez2, Schip1, Get4, Kank1, Ucp2, Pola2,
Cr1l, Sorbs1, Sypl1, Alas2, Tmed9, Sdcbp, Txndc15, Mfap5, Stard7, Dus1l, Atp5pb, Atf3, Fat1, Gpha2, Cavin3, Sesn1, Nek7, Ttc19, Ubl3, Hspb6, Rheb, Txn1, Lyve1, Anp32e, Tnfrsf12a,
Hnrnpa1, Ldha, Plcd1, Ap1s2, Tagln2, Prkar2a, Csrp3, Bri3, Babam2, Ece1, Dock9, Sertad1, Efr3a, Gfm1, Tbce, Pde2a, Fitm2, Hltf, Msl1, Wdr13, Sox18, Tsc22d3, Lypla1, Fam174a, Kmt5a,
Bag2, Rhoc, Pcca, Ivns1abp, Pnp, Ola1, C1qbp, Dstn, Tmed7, RGD1561181, Canx, Slc38a2, Polr1b, Bzw1, Cnot10, Cdc5l, Cd14, LOC120101643, Top1, Vdac3, Cox5a, Mypn, Tfrc, Stk10, Slc25a3,
Pdlim3, Emc10, Xdh, Ppp1r3c, Sik1, Klhl41, Wapl, LOC100125365, Xab2, Emc2, Rapgef5, Cox14, Gda, Obscn, Pitpnb, Grpel1, Ldb3, Ciao2b, Tmem252, Hnrnpk, Jam2, Col4a1, Slc16a1, Sorbs2, Tgm2,
Ppif, Rexo2, Nme2, Eif5, Slc30a9, Fhl1, Tmem256, Tmem50a, Plat, Ufsp2, Nr0b2, Hmgn3, Wsb2, Arl6ip5, C1qb, Ostf1, Mtch2, Acaa2, Klc1, Fam107a, Atp5mc3, Enc1, Usp18, Ugdh, Per1,
Zfp36l1, Palm2akap2, Uba2, Gfpt2, Ppfibp1, Diaph1, Tspan12, Cnn3, Tpd52l1, Rrp7a, Fgl2, Pdp1, Ackr3, Ctbp1, Popdc2, Tmed10, Eln, Id1, Mrps7, Irf7, Vdac2, Bzw2, Gnai3, Cdk11bl1, Auh,
Casq1, Itgb1, Mrpl28, Son, Adam15, Txndc12, Cpt1b, Cisd1, Xirp1, Egln1, Rpl6, Cycs, Ramp2, Ppp1cb, Lmcd1, Ppp4r1, Resf1, Napg, Inha, Atp6ap2, Sh3bgr, Dab2ip, Uqcrh, Alkbh3, Klf4

Down-regulated or lower (300):
Abca8a, Acadm, Acads, Acadvl, Acat1, Acsl1, Acta2, Actn2, Adora3, Agl, Ak3, Akap17a, Akr1a1, Akr1b1, Akt1, Akt2, Amfr, Anapc11, Anapc5, Anpep, Apoe, Apoo, Arid2, Armc10, Asic3,
Atp1b1, Atp5f1a, Atp5f1c, Atp5f1d, Atp5mc1, Bag3, Bhlhe41, Bola1, Brd2, Bsg, Btf3, Btg2, C20h6orf136, Calm3, Card19, Cavin1, Cbx6, Ccdc47, Ccni, Cd74, Cdv3l1, Chst10, Cidea, Ckm, Clu,
Cmbl, Coa5, Col6a1, Col6a3, Copb2, Cops6, Cops9, Copz1, Coq10a, Cox10, Cox17, Cox6a2, Cox7a2l, Cox7b, Cox8b, Crat, Cryab, Csde1, Ctdsp1, Cuta, Cybc1, Dars1, Ddi2, Dennd5a, Dhrs7c,
Dram2, Dusp8, Dynll1, Eef1b2, Eef1g, Eef2, Efnb3, Ehd2, Ehd4, Eif3g, Etf1, Etfb, Faap24, Fabp4, Fahd2a, Fam111a, Fam162a, Fam89b, Fam98a, Fblim1, Fech, Fhl2, Folr1, Fos, G0s2,
Gja1, Gnb1, Gpx3, Gsta2, Gstp1, Gypc, Habp4, Hao2, Herpud1, Hhatl, Hikeshi, Hk1, Hmga2, Hmgn1, Hopx, Hrc, Hspa4, Hspa5, Hspa8, Hspb8, Ibsp, Idh3g, Ier2, Igfbp5, Itgb1bp2,
Kdelr1, Kgd4, Khk, Kmt2b, Lage3, Lama4, Lamb1, Lamp1, Lamtor2, Lamtor4, Ldhb, Lgals1, Lix1l, Lmod2, LOC100910973, LOC685548, LOC690109, Ltbp4, Macrod1, Maf1, Mag, Map2k5, Mavs, Mbd3, Mcee,
Mdh2, Mfge8, Mfn2, Mmp15, Mmp2, Mpc1, Mpst, Mrpl15, Mrpl30, Mrpl4, Mrpl42, Mrps25, Mrps35, Mrps5, Mybpc3, Myl3, Nap1l4, Naxe, Ndufb10, Ndufb5, Ndufb7, Ndufb8, Ndufs2, Ndufv2, Nfib,
Nipsnap1, Nit1, Nlgn2, Nnt, Nop53, Nop58, Nrbp2, Nrep, Nsa2, Nudt3, Nudt4, Obscn, Oxa1l, Oxr1, Pcbp1, Pck1, Pde4dip, Pdk1, Pdk2, Perp, Phldb1, Phospho1, Pkdcc, Pkig, Pklr,
Plaat3, Plec, Pln, Plpp3, Plpp7, Plxnb1, Plxnd1, Pmvk, Polr2i, Ppp1r14c, Ppp1r18, Ppp1r9b, Prdx2, Prkra, Prph, Psma4, Psmb3, Psmd6, Psme4, Pth2r, Ptp4a3, Pxmp2, Qki, Rab11b, Rab3a,
Raly, Ran, Rangrf, Rd3l, Rela, Rnf7, Rnpep, Rpl12, Rpl29, Rpl32, Rps10, Rps11, Rps15, Rps17, Rps6, Rrad, RT1-Da, S100a16, Scn7a, Scoc, Sdhb, Selenbp1, Selenop, Serf2, Sert1,
Slc12a7, Slc2a4, Slc35f5, Slc4a3, Slco2b1, Sln, Smad5, Smtn, Snx3, Snx33, Sparc, Spink8, Spop, Srrm2, St3gal6, Stx4, Suclg1, Swi5, Tbca, Tm9sf2, Tmem126a, Tmem134, Tmem14c, Tmem222, Tmem38a,
Tmem82, Tmod1, Tnfsf12, Tnni3, Tpm1, Tpt1, Trappc2, Trim28, Trim35, Trim63, Tsc22d4, Tuba1b, Txlnb, Txnip, Ube2g2, Ube2r2, Ubqln4, Uqcc2, Uqcrc2, Usf2, Vegfb, Wbp2, Ybx1, Ypel3, Zfp330

Gene list: Racepinephrine-0.77 mg/kg in Saline-Rat-Heart-1d
